Set: CPC014 SKB 24H-BRD-K24102129-10.0
Species: Homo sapiens
Database: Enrichr library LINCS L1000 Chem Pert
Set type: genes differentially expressed after treatment with a drug or compound
Resource: https://clue.io/

Up-regulated or higher (34):
ADRB3, ALOX5AP, ANGPT2, ASAP2, ASPN, ATP6V1E1, BBS4, BGN, CALY, CD40, CDC40, CDK10, CEP57, CEP97, CLDN11, CPT1A, DDX49, DPF2, FAM50A, GNAS, GNAT1, GPR137, IGFBP2, ISL1, ITIH4,
KCNS3, KIF17, LPAR2, MEIS3P1, OLFML2B, PPID, PTPN6, RBMS1, ZFAND5

Down-regulated or lower (42):
- AAK1 (AP2 associated kinase 1)
- ACOX1 (acyl-CoA oxidase 1)
- ADCY9 (adenylate cyclase 9)
- AGL (amylo-alpha-1,6-glucosidase and 4-alpha-glucanotransferase)
- AMIGO2 (adhesion molecule with Ig like domain 2)
- AP1S2 (adaptor related protein complex 1 subunit sigma 2)
- ATP6V0C (ATPase H+ transporting V0 subunit c)
- BCL10 (BCL10 immune signaling adaptor)
- BDH2 (3-hydroxybutyrate dehydrogenase 2)
- CCDC15 (coiled-coil domain containing 15)
- CD58 (CD58 molecule)
- CDC42 (cell division cycle 42)
- COL1A1 (collagen type I alpha 1 chain)
- DNTTIP2 (deoxynucleotidyltransferase terminal interacting protein 2)
- EIF1AX (eukaryotic translation initiation factor 1A X-linked)
- EIF4B (eukaryotic translation initiation factor 4B)
- EPHA3 (EPH receptor A3)
- FAM50B (family with sequence similarity 50 member B)
- FUBP1 (far upstream element binding protein 1)
- GHITM (growth hormone inducible transmembrane protein)
- GYS1 (glycogen synthase 1)
- HAGH (hydroxyacylglutathione hydrolase)
- HFE (homeostatic iron regulator)
- IL13RA1 (interleukin 13 receptor subunit alpha 1)
- IPO7 (importin 7)
- KDSR (3-ketodihydrosphingosine reductase)
- LDLRAP1 (low density lipoprotein receptor adaptor protein 1)
- MTCL1 (microtubule crosslinking factor 1)
- NPBWR2 (neuropeptides B and W receptor 2)
- NR2E3 (nuclear receptor subfamily 2 group E member 3)
- PGRMC1 (progesterone receptor membrane component 1)
- PMP22 (peripheral myelin protein 22)
- PVR (PVR cell adhesion molecule)
- SEC61A2 (SEC61 translocon subunit alpha 2)
- SNTB2 (syntrophin beta 2)
- STX1A (syntaxin 1A)
- TEAD3 (TEA domain transcription factor 3)
- TP53BP2 (tumor protein p53 binding protein 2)
- ZNF813 (zinc finger protein 813)
- ZWILCH (zwilch kinetochore protein)
- ZXDB (zinc finger X-linked duplicated B)
- ZXDC (ZXD family zinc finger C)
